Organism: Homo sapiens
Source: Harmonizome dataset LINCS L1000 CMAP CRISPR Knockout Consensus Signatures
Set type: gene perturbation
Association: gene-gene associations by differential expression of gene A following perturbation of gene B
Measurement: gene expression by L1000 assay

Increased expression (250):
RPS4Y1, EIF1AY, KDM5D, CHP1, IGFBP2, DEFB1, PRAME, CSTA, DDX3Y, WFDC2, CDH1, CNPY3, CYCS, SCNN1A, PRR7, F12, RGS10, SPON1, HSPA2, DEGS1, PAK1, MAL, SLPI, DIPK1A, NVL,
HIGD2A, MUC16, RETREG1, THBS1, ASRGL1, MSLN, USP9Y, S100A7, E2F2, BPHL, COG2, SNHG32, SLC3A1, AQP3, SERPINF1, KRT6A, HLA-DQA1, SERPINB9, S100A8, NPC2, MMP10, STEAP1, TTTY15, SELENBP1, SSR3,
BAMBI, SCGB2A1, LAMP3, ITGA4, AEBP1, S100A2, SLC44A4, FXYD2, CTSH, POLR1D, CLCA2, KCNN2, PECR, ESD, PRKCQ, AHCY, FLOT1, AHNAK2, IKZF1, TARBP1, AOC1, CFB, CD1E, SCGB1A1, MSMB,
MMP11, BBOX1, CRIP1, RPS5, ANKS1B, SERPINB3, HSD11B2, MLF1, ADD3, MARCKS, VCAN, CLEC11A, SLC39A8, TUBA1A, PCYOX1L, PSMB9, FADS1, KLK11, LGALS13, CD2, STK10, KLK10, CD4, CCL20, CRYL1,
METRN, SERPINA5, LEFTY1, LY86, MSMO1, ELF3, TCL1A, NPTX2, H2AC25, KLK8, KLK7, ITM2C, PI3, KRT13, EYA2, FKBP10, SERPINA1, KHDRBS3, RRAD, CD27, TSPAN1, CDH6, GCH1, SIGIRR, IL2RG,
MEF2C, DHCR24, PSME1, EMX2, CSF2RA, TNFAIP3, FCN1, SUGCT, FBXO28, HCP5, COL11A1, ALDH3B1, RUVBL1, BPIFA1, LCN2, ACP3, IL7R, SELL, FGB, CCNB1IP1, DIO1, HDAC9, IFT52, NSG1, CST6,
LYRM1, TNFSF10, OPN3, GNAS, OXA1L, CCL5, CLNS1A, PCCA, PBLD, QRSL1, IFITM2, SLC12A1, CALML4, OLR1, PRDX3, FAM162A, LGALS2, HCK, NIPSNAP1, RNASE6, LGALS9, MGMT, NSDHL, EHHADH, NAT1,
NDUFA3, EAPP, KLK6, PRUNE2, TADA2A, RPS9, ALDH8A1, DAXX, NFKBIE, DLEU1, CD3D, RPA2, ALDH3A2, MGAT2, TAPBP, CD81, NCKAP1L, KIF2C, DDX11, DCPS, C3, GLDC, S100A9, CSTB, ATOX1,
MYH10, OGDHL, CXCL1, TOMM22, SHTN1, ARHGAP26, OSBPL3, ANG, GTF2H4, PACSIN2, RBM3, TSNAX, CAPNS1, MUC4, AP3M2, MRPS27, ALOX15, DNTT, PELI2, PHF11, TKTL1, WFDC1, P3H4, CCDC81, COX6B1,
TCEAL9, SNU13, MUC5B, BCHE, MCAM, MCOLN1, RNH1, SPARC, GPX1, SCEL, SLC25A15, PITX1, GPC1, LINC00623, TRIM22, CA12, HGD, NELL2, CXADR, NEBL, PTGES, IFITM3, CTSV, LRRC15, ZDHHC4

Decreased expression (249):
XIC, TPBG, AGR2, DHRS2, FABP4, NEAT1, RHOBTB3, DYNLL1, IGFBP5, CHI3L1, MGLL, NOTCH2NLA, ZMIZ1, ATP9A, CADM1, MN1, CPE, SMC1A, VWF, EGR2, CREB3L2, TENT5A, MET, FGFR1, NTRK2,
RTN2, PHACTR2, MYBPC1, SPARCL1, IRS1, NIBAN1, PLIN2, NBPF10, NRCAM, SASH1, TRIB3, COL6A3, PRRC2C, DDX3X, HOPX, SLC38A1, KRT8, DMD, NFIB, ENPP1, SPEN, DNAJA3, MT1E, LOXL2, GOLGA8A,
ZNF589, QKI, PLPP3, SCG5, SFRP1, KRT18, NFATC3, CAV1, SLC1A3, GNG11, AZGP1, NPTX1, CITED2, PTPRN2, HHEX, GAREM1, PEG10, EFNB2, FRY, TACC1, TFPI, VSIG4, ZEB1, SLC39A6, AMIGO2,
ZBTB20, TPSAB1, KRT7, MGP, AKR1C3, PHLDA1, PFDN4, ELAPOR1, DHDDS, KIF14, KDM5A, PEG3, HSD17B2, SAP30, TARP, COL1A2, SLIT2, ZZEF1, DOCK9, KYNU, TENT4A, SNAP25, TRIO, ITM2A, HPGD,
MIR22HG, REV3L, ANO1, TM4SF1, TAC1, TGFBR3, MMP7, INHBB, SIRT3, C1QA, THBS4, ABHD3, STC2, HNRNPM, TFF3, SYNM, DDR2, PHIP, SLC7A5, DIO2, MAF, MAOB, PPARG, GUSBP3, TSPO,
HK2, FBN1, LAMP5, CILP, ABHD4, EIF1AX, PLEKHM1, FBP1, COL4A2, MCL1, GLRX2, NOTCH2, CSRP3, SETBP1, S100P, TGFB1, CAVIN1, LMO3, COL15A1, TASOR2, COL14A1, EGR1, PDE8B, CUX1, OGT,
ABAT, CYP1B1, TYMS, COL1A1, PCP4, ZNF512B, FHL1, MDFIC, ELF5, ATP1A2, AKR1C1, CRYBG3, CAV2, MMP2, DPYSL3, NAV2, GOLGB1, ASPM, ALOX15B, STARD13, RPS6KA2, CLEC2B, SMAD3, RBMS1, LMO2,
GARS1, GNA11, TGFBR2, C1QB, HOMER1, BRD4, CDK17, SGCE, CD163, ID1, KLF9, PAX6, TARS1, HSPA1A, ZBTB16, TRPS1, ZFPM2, SCGN, ANK2, SEC14L1, AGAP1, GPNMB, DKK3, AIM2, APOLD1,
SLC24A3, KCNK1, CLDN5, KIT, ELF4, FAM13B, INPP4B, SLC36A1, MPPED2, MSANTD2, AP3D1, DLD, TSPAN5, SS18, SOBP, HNRNPR, H1-0, SIM2, SYT1, IGF1, MYO5C, SETD5, GOLGA4, TAOK3, CHKA,
ANKRD11, RNF24, JAM2, CD36, MFAP4, GSN, F13A1, ABCA8, APOD, PPP1R3C, PDPK1, PJA1, LCP1, IRS2, NOVA1, CRISP3, ABCC3, RPS6KA5, RNPS1, LPCAT1, NCOA3, UBR4, ELN, CHGB

Gene list: GPR35
Link: https://ncbi.nlm.nih.gov/gene/2859
